Gene set: Up-regulated Genes In Htt-null mESCs GSE92905
Species: Homo sapiens
Database: Enrichr library HDSigDB Human 2021
Study: GSE92905
Set type: gene signatures collected for Huntington's disease research
Resource: https://www.hdinhd.org/

Genes (116):
TDG H2BC13 FAM25G CNOT8 TRUB1 B3GLCT TTN PYGB SERINC3 S100A13 EIF3J PIM1 RPL34 SNRPF UBD TEX264 RNPS1 AQP3 RPLP0 NOD1 RPE NOMO2 CEP19 MBNL1 RELB
RPLP0P6 HSPB8 H2BC5 SDC2 GRB10 RRBP1 CD68 NAPA ATP6V0C P2RX4 MMRN2 LAMA1 SH3BP4 CRISP3 KAT6B FLNB CRISP1 CCDC141 KPNA2 NTN1 GALNT6 AHCY CDX1 SPP1 NIBAN1
SWT1 ELF3 MYO7A HSPA8 EPOP TGDS FAM25C PMAIP1 DPYSL3 ULBP1 H2AC4 MOB1B FAM25A GPA33 BCOR H3C13 RPS2 TBC1D13 FTL NEFL RPEL1 EMC10 TRPM1 DNAJC3 RPL29
GRSF1 RGS9 ULBP3 MAPT BTG3 ULBP2 HMGA1 MT-ND3 PEG3 LAPTM5 ZIC5 LAMC1 SYNGR2 NR0B1 CLMP SLC12A2 CEACAM20 ALG13 TEX15 CRISP2 H3C14 RPS3A RPS6KA1 RRAS2 RPL3
GAS5 ARL6IP1 CYB5R3 NOMO1 TMEM132C ASB1 KIRREL2 ZNF213 H2AC8 UGGT2 STEEP1 NOMO3 DMGDH PLEKHB2 H3C15 RPS13
